Organism: Homo sapiens
Source: Harmonizome dataset Tahoe Therapeutics Tahoe 100M Perturbation Atlas
Set type: drug perturbation
Association: gene-drug perturbation associations by differential expression of gene following drug perturbation
Measurement: gene expression by RNA-seq

Increased expression (100):
- FN1 (fibronectin 1)
- SERPINE1 (serpin family E member 1)
- FNDC3B (fibronectin type III domain containing 3B)
- EEF2 (eukaryotic translation elongation factor 2)
- VEGFA (vascular endothelial growth factor A)
- ERRFI1 (ERBB receptor feedback inhibitor 1)
- SPTBN1 (spectrin beta, non-erythrocytic 1)
- SAMD4A (sterile alpha motif domain containing 4A)
- LRMDA (leucine rich melanocyte differentiation associated)
- PTTG1IP (PTTG1 interacting protein)
- MAML2 (mastermind like transcriptional coactivator 2)
- SLC38A2 (solute carrier family 38 member 2)
- BHLHE40 (basic helix-loop-helix family member e40)
- MYH9 (myosin heavy chain 9)
- MAP4K4 (mitogen-activated protein kinase kinase kinase kinase 4)
- RALGAPA2 (Ral GTPase activating protein catalytic subunit alpha 2)
- PEG3 (paternally expressed 3)
- AFDN (afadin, adherens junction formation factor)
- NKD1 (NKD inhibitor of Wnt signaling pathway 1)
- PLEC (plectin)
- FAT1 (FAT atypical cadherin 1)
- IGF2 (insulin like growth factor 2)
- ROBO1 (roundabout guidance receptor 1)
- ATP1A4 (ATPase Na+/K+ transporting subunit alpha 4)
- EPAS1 (endothelial PAS domain protein 1)
- NPAS2 (neuronal PAS domain protein 2)
- TRIO (trio Rho guanine nucleotide exchange factor)
- CFB (complement factor B)
- C3 (complement C3)
- APOA2 (apolipoprotein A2)
- PTPRM (protein tyrosine phosphatase receptor type M)
- KRT8 (keratin 8)
- LOC112694756 (uncharaterized LOC112694756)
- SORL1 (sortilin related receptor 1)
- ELL2 (elongation factor for RNA polymerase II 2)
- NEDD9 (neural precursor cell expressed, developmentally down-regulated 9)
- HNRNPA1 (heterogeneous nuclear ribonucleoprotein A1)
- DDIT4 (DNA damage inducible transcript 4)
- ATXN1 (ataxin 1)
- FLNB (filamin B)
- A2M (alpha-2-macroglobulin)
- SESTD1 (SEC14 and spectrin domain containing 1)
- IQSEC1 (IQ motif and Sec7 domain ArfGEF 1)
- PTPRF (protein tyrosine phosphatase receptor type F)
- TNS1 (tensin 1)
- WDFY2 (WD repeat and FYVE domain containing 2)
- DST (dystonin)
- UBR4 (ubiquitin protein ligase E3 component n-recognin 4)
- MACF1 (microtubule actin crosslinking factor 1)
- ENO1 (enolase 1)
- DSPP (dentin sialophosphoprotein)
- DOCK4 (dedicator of cytokinesis 4)
- EGR1 (early growth response 1)
- APOB (apolipoprotein B)
- GMDS (GDP-mannose 4,6-dehydratase)
- LPP (LIM domain containing preferred translocation partner in lipoma)
- RNF19A (ring finger protein 19A, RBR E3 ubiquitin protein ligase)
- DCBLD2 (discoidin, CUB and LCCL domain containing 2)
- RACK1 (receptor for activated C kinase 1)
- RPL23 (ribosomal protein L23)
- PLA2G2A (phospholipase A2 group IIA)
- TM4SF1 (transmembrane 4 L six family member 1)
- IGF2BP2 (insulin like growth factor 2 mRNA binding protein 2)
- MSI2 (musashi RNA binding protein 2)
- KRT18 (keratin 18)
- MAGI2 (membrane associated guanylate kinase, WW and PDZ domain containing 2)
- APOA1 (apolipoprotein A1)
- FMNL2 (formin like 2)
- NDRG1 (N-myc downstream regulated 1)
- SHB (SH2 domain containing adaptor protein B)
- PRRC2B (proline rich coiled-coil 2B)
- SNTB1 (syntrophin beta 1)
- RPL3 (ribosomal protein L3)
- IGFBP1 (insulin like growth factor binding protein 1)
- ABCA1 (ATP binding cassette subfamily A member 1)
- GRB10 (growth factor receptor bound protein 10)
- NEDD4L (NEDD4 like E3 ubiquitin protein ligase)
- RNF213 (ring finger protein 213)
- ZMIZ1 (zinc finger MIZ-type containing 1)
- MT2A (metallothionein 2A)
- KIAA1217 (KIAA1217)
- RERE (arginine-glutamic acid dipeptide repeats)
- PARD3 (par-3 family cell polarity regulator)
- TANC1 (tetratricopeptide repeat, ankyrin repeat and coiled-coil containing 1)
- APOE (apolipoprotein E)
- HIVEP2 (HIVEP zinc finger 2)
- EHBP1 (EH domain binding protein 1)
- TFPI (tissue factor pathway inhibitor)
- PABPC1 (poly(A) binding protein cytoplasmic 1)
- ICAM1 (intercellular adhesion molecule 1)
- RPLP0 (ribosomal protein lateral stalk subunit P0)
- MTUS1 (microtubule associated scaffold protein 1)
- SF3B1 (splicing factor 3b subunit 1)
- ARHGAP26 (Rho GTPase activating protein 26)
- IGF1R (insulin like growth factor 1 receptor)
- FLNA (filamin A)
- ARFGEF3 (ARFGEF family member 3)
- RASGRF2 (Ras protein specific guanine nucleotide releasing factor 2)
- SERPINA3 (serpin family A member 3)
- H1-0 (H1.0 linker histone)

Decreased expression (100):
SERPINA1, ITGA2, AKAP12, RPS2, TPT1, NPM1, HSP90AA1, STAU1, KTN1, PAPOLA, GPC6, UBXN4, JMJD1C, ENKUR, PNRC1, RPL21, RPS24, RPS6, EIF4G2, MAP1LC3B, UBE2B, GOLGB1, CSGALNACT2, RBM25, DSTN,
GPC3, RSL1D1, HSPA5, PDGFB, DNAJC1, HSPD1, PLCB1, ERO1A, ASH1L, IFNGR1, VPS13B, GCLC, GOLGA4, GCC2, ANKRD1, MLLT10, TRA2A, SOS1, TAF1D, EIF5B, BCLAF1, PTGES3, PNISR, P4HA1, CSNK1G3,
GPBP1, EXOC6B, ATM, HACD2, HSP90B1, LMO7, CLTC, VMP1, ATP5F1B, RPL4, SVIL, TXNRD1, CDC50A, TMF1, ANKIB1, ACTR2, EIF2AK2, EPRS1, ERC2, ZFR, ZSWIM6, PDS5A, MCFD2, HSPH1, NAP1L1,
SPIDR, PRPF40A, GPHN, HSPE1, PAFAH1B1, PRP4K, CAMK2N1, RPS16, RAB10, DSG2, PERP, CD2AP, PCBP2, SMC5, ZDHHC20, UBE2V1, DNAJC3, RASA2, GFPT1, SCD, LRPPRC, HMGA1, KDM3A, H1-4, CCDC88A

Set: Ferulic acid_HepG2/C3A
Ferulic acid perturbation in HepG2/C3A cell line (Tahoe Therapeutics)
